Organism: Mus musculus
Source: Enrichr library RNAseq Automatic GEO Signatures Mouse
Set type: genes differentially expressed between conditions of a GEO RNA-seq study

Up-regulated or higher (250):
P3h3, Fgd5, Htr2a, Pkn3, Lhcgr, Insrr, Col16a1, Snrpn, Foxa3, Sorbs3, Upp2, Pak3, Pdk4, Lsr, Tigd3, Mllt3, C1ra, Ppp4r4, Naprt, Prdm16, Gpc1, Nr1i3, Tinagl1, Gp1ba, Itga6,
Sord, Pdzk1ip1, Cdc42ep4, Tfr2, Dock1, Nceh1, Vangl1, Cldn12, Cdkn1c, Khk, Jag1, Csgalnact1, Mpl, Atp9a, Hsd3b7, H2al1m, Prkg1, Fgf11, Col4a2, Mpdz, Shank3, Tcf15, Tmem37, Upp1, Sox6,
Pcdhga1, Cpne2, Ttc39b, Dio2, Cracd, Kcnk5, Ptgs1, Hlf, Ptpn21, Ghr, Il11ra1, Serpina3g, Cdc42bpa, Def8, Pcbp3, Fscn1, D930020B18Rik, Slc67a1, Nrip1, Plxdc2, Traip, Inf2, Rras, Sat2, Itsn1,
Col4a1, Samd14, Nfe2, Apc2, Syne2, Tgm2, Aldoc, Marveld2, Cc2d2a, Nsmf, BC067074, Phlda2, Efna1, Sardh, Pou6f1, Pgap4, Xkr5, Nqo1, Raver2, Gm973, Bex1, Wdfy3, Scarf1, Tle6, Snta1,
Gm2163, Selenbp1, Fam171a1, Ddr1, Cpxm1, Mamdc2, Kcne5, Esam, Acox1, Tfec, Erc1, Rgs7bp, Optn, Matk, Sh3bp4, Cavin3, Naglu, Dapk1, Aif1l, Zfand3, Mapk12, Apoe, Pafah2, Mid2, Stard13,
Tmt1b, Pawr, Gm10600, Maged2, Procr, Timp2, Rhbdf1, Rassf4, Or52f1-ps1, Cavin1, Cyp4f16, Oprl1, F11r, Slc7a8, Elapor2, Tgm1, Axl, Gm15429, Slc18a2, P2rx1, Fgfr3, Cd63, H2-Q6, Ormdl3, Acacb,
Ak4, Grb10, Gspt2, Cbr3, Gng11, Pwwp3a, Tek, Tlcd5, Adgrl1, Tie1, Gm13301, Lin28b, Ocln, Tgfbr3, Hgfac, Rec8, Rbms2, Fkbp9, Cadps2, Fstl1, Ccl19-ps4, Spr, Igf2bp2, Emid1, Irak3,
Ctf1, Spns2, Rnf144b, Clca3a1, Ndn, Clip3, Usp54, Pfkp, Tmem98, Nfic, Cdc25c, Racgap1, Mdga1, Gse1, Tex26, Jam3, Tmem202, Ica1l, Trim47, Tbxas1, Paqr4, Gdf3, Ltb, Kbtbd12, Chrnb1,
Abcg3, Clstn3, Gm37988, Fhl1, Ikzf4, Arhgef17, Arhgef12, Tcaf1, Sdsl, Cbx6, Gata2, Clec14a, Cdk5rap2, Nefh, Socs2, Arhgef40, H1f10, Itga2b, Slc6a15, Naip5, Bgn, Acot11, Spata31f1a, FUT10, Eps8l2,
Rps6ka6, Rsph3a, Mycn, D630039A03Rik, Prkar2a, Obsl1, Trpc6, Arhgap31, Zfpm1, Palld, Mpzl1, Dennd2d, Magee1, Kif21a, Prkcq, Ephb4, Tmem74, Fndc4, Neo1, Acox2, Maged1, Vamp5, Ankrd63, Fzd3, Mecom

Down-regulated or lower (250):
9930111J21Rik2, Abcd2, Abhd17b, Acbd5, Ccr9, Adgrg3, Akap12, Alpl, Ankrd6, Anxa3, Arl5c, Arl8b, Arpp21, Atp1a3, Atp1b1, Atp8b4, Bank1, BC035044, Bcat1, Bcl11b, Bcl2, Bex6, Bfsp2, Bin1, Blnk,
Bst1, Btla, Camk1d, Card11, Card6, Ccl6, Ccl9, Ccr2, Ccr7, Cd19, Cd244a, Cd247, Cd28, Cd300lb, Cd33, Cd48, Cd52, Cd53, Cd7, Cd79a, Cd93, Cdk19, Cdv3, Cecr2, Cgnl1,
Chchd10, Clec12a, Clec2i, Cmah, Cnn3, Col19a1, Colq, Cox6a2, Csnk2a1-ps3, Cst7, Ctnnd2, Ctr9, Ctsg, Cx3cr1, Cyp4f18, Cysltr1, Ddit4l, Ddx4, Degs2, Depp1, Dhrs3, Dntt, Drc7, Dtx4, Dusp22,
Ebf1, Edaradd, Eif3j1, Emb, Emp1, Endod1, Ethe1, Ets1, Evi2a, Evl, Fcrl1, Fgf13, Fxyd6, Galnt3, Gfra1, Gfra2, Gm12057, Gm12734, Gm29755, Gm5288, Gpat3, Gpr174, Gpr18, Gprin3, Grap,
Gria2, H2-Ob, H2bc4, Hes1, Hmga2, Hmgcll1, Icos, Id2, Ifi209, Igf2bp3, Ighd, Ighg2b, Ighm, Ighv1-23, Ighv1-62-1, Ighv1-69, Ighv1-74, Ighv1-75, Ighv1-76, Ighv1-77, Ighv1-79, Ighv1-81, Ighv1-82, Ighv1-83, Iglc1,
Igll1, Iglv1, Ikzf1, Il12a, Il2rb, Il7r, Irag1, Irf8, Itgal, Itgax, Kcng1, Kctd12, Klf3, Klhl30, Klrd1, Kmo, Lck, Ldlrad4, Lef1, Lims1, Lpar1, Lrrc19, Ly6c2, Ly6d, Ly86,
Macroh2a1, Mef2c, Mgst2, Milr1, Mn1, Myog, Mzb1, Ncf1, Nfil3, Nrp1, Nucb2, Id3, Ovol1, P2ry12, Pan3, Pax5, Pdcd1, Pde2a, Pip4k2a, Plac8, Plek, Plxdc1, Pou2af1, Ppm1e, Prr5,
Prss57, Pten, Ptger2, Rag1, Rag2, Rasa4, Rasal1, Rasgrp3, Rgl1, Rgs10, Rhoq, Rnase12, Rnf141, Rnf149, RP23-92D22.3, Rps18-ps6, Rtn4rl1, Sapcd1, Satb1, Scn4b, Sdc4, Sell, Sema3d, Sema4a, Sema6d,
Serp1, Sgk3, Sirpd, Slamf6, Slamf7, Slc18a1, Slc2a6, Slc35d3, Lat2, Slc9a9, Slfn1, Slfn4, Slit1, Speer1g, Speer1h, Sstr2, St18, St6gal1, St8sia1, Stc1, Tcf4, Tcf7, Tespa1, Tex14, Tifab,
Tlr7, Tm6sf1, Tmem108, Tmem119, Tmem156, Tmem243, Tmem255a, Tpd52, Tpm4, Trbc1, Trbc2, Trdc, Trgc1, Trgc4, Trp53inp1, Trps1, Tspan2, Ttc13, Tyrobp, Ubash3a, Vpreb1a, Vpreb1b, Vpreb3, Wfdc18, Xrcc6

Gene set: Hdc-Gfphi Hspc Hdc-Gfplo Hematopoetic GSE80092 1
Study: GSE80092
